Signature: IFN GAMMA
Species: Mus musculus
Database: PTMsigDB
Category: sites that change under a treatment, curated by PhosphoSitePlus

Proteins with sites that go up (4):
- Stat3 (signal transducer and activator of transcription 3): Y705 up; PMID 15150095, 15284232, 25584415
- Mapk3 (mitogen-activated protein kinase 3): T203 up; Y205 up; PMID 11438544, 17202332, 12667213
- Cebpb (CCAAT/enhancer binding protein beta): T188 up; PMID 15878863, 18339625
- Mapk1 (mitogen-activated protein kinase 1): T183 up; Y185 up; PMID 11438544, 17202332, 12667213
